Organism: Homo sapiens
Source: Enrichr library Ligand Perturbations from GEO
Set type: genes differentially expressed after treatment with a ligand
Resource: http://www.ncbi.nlm.nih.gov/geo/

Up-regulated or higher (278):
ALOX5, PDZK1IP1, USP6, SPRY4, EPS8, APOO, SPRR2B, IDI1, TNFSF13, DEFB4A, IMPA1, DUSP4, MAFF, ALDOC, FDPS, PEA15, PLAUR, CPEB3, ZCCHC10, NDUFAF4, AGO2, ARG2, VNN3P, CSF3, CXCL2,
LARP4, PLAT, RHCG, MT1M, CEBPD, LAMP3, MOSPD1, TMEM38B, RASGRP1, RETREG1, SLC7A11, PHYH, COL13A1, SAA2, POP5, ANG, SERPINB7, CHAC1, A1CF, S100A9, IL19, DKFZP564C152, HILPDA, AKIRIN2, GBE1,
TASP1, DLAT, MTNR1A, GAS8-AS1, RLIG1, ITGB3BP, PREPL, IDI2-AS1, SLTM, MVD, HMOX1, MLF1, SLCO4C1, S100A12, SLCO4A1, SMCO4, ASNS, CXCR4, ACLY, PYY2, SPP1, FZD8, AZGP1, ACYP1, TEX14,
TIAM2, ANKRD36B, CETN3, EGLN3, PSPN, ELOVL6, UST, STC1, GNA14, MS4A1, FCGBP, ACSL4, GPR37L1, PI3, LOC100507315, PDK1, SLC22A4, CUTC, C21orf91, NR4A2, KCNS3, PGK1, PLGRKT, IRAK3, LY96,
GPN3, IK, KYNU, RPAIN, TAGLN, CXCL5, SLC7A7, BCL2A1, GCA, NAMPT, MAL, SPTSSA, MIR22HG, ISG20, ADRB2, ACADM, SERPINB4, GSTM3, RRAGD, ENO2, LACTB2, PPBP, AP5M1, SYT1, IL36G,
DPEP3, ANO3, KRT24, TNIP3, CES1, TNFSF12-TNFSF13, SAA4, COL9A2, PLAAT3, TRPC1, HYAL1, RFK, ACAD8, CXCL1, CSGALNACT1, PTGS2, SCD, ID4, CMAS, PLSCR1, LIF, HSPA1L, SOD2, SERPINE1, SNCAIP,
QPCT, EEF1A2, TLR1, FEV, TIPARP, KLK7, LRP8, INSIG1, CYCS, CHMP2B, SGK1, GOT1, S100A8, HNRNPH3, LINC00342, MTHFD2L, LOC100506076, MPC2, BCAP29, KIAA0232, NUPR1, FASTKD1, FRK, SPAG4, HMGCS1,
CYP3A5, DOCK4, PSAT1, ALPL, ERBB4, LIPG, S100A7, CEACAM7, STATH, PGLYRP4, ZBED2, ZFYVE16, ZNF770, DUSP6, FBLN5, MAP3K8, CRY1, SLC5A1, PTPN20, HSPA1B, ACAT2, MSMO1, HSPA1A, ERO1A, CRCT1,
SLC6A16, CHST2, FOLR1, LINC01587, FGFBP1, CTBS, PTHLH, NDNF, SLC5A3, RNASE6, DUOX2, VNN1, FTH1, SERPINI2, NDRG2, RGS2, PNP, CXCL3, CA8, ZNF586, SCML1, NDUFA6, ESM1, CXCL6, LDLRAD4,
NOD2, PDE8A, MTHFD2, LOC100509558, BNIP3, ATP5MC1, SERPINI1, NUP62CL, MPC1, ZNF552, IZUMO4, ZC3H12A, CRYM, TPK1, PROM1, GDF15, SPRR1A, TMEM70, SPRR2C, TTYH1, IER3IP1, PSG5, KLHL5, GLCE, TFRC,
VNN2, BCAS1, NMB, GPRASP1, CHL1, SLC26A4, PMAIP1, NUCKS1, MYEF2, NTS, RORA, PIP, TMEM267, TM6SF1, CENPM, COX7A1, SLC25A4, PIK3C2A, GCNT3, PIP5K1B, GADD45A, CCDC91, TREM1, FADS1, KCNJ15,
SPINK4, GK, COMMD8

Down-regulated or lower (322):
ABCC4 ACD ADARB2 ADGB ADIRF AHNAK2 ALDH1A1 ALDH2 ALDH3A1 ALOX15 AMOTL2 ANPEP ANXA10 ANXA8 ANXA9 APOBEC3B AQP3 AQP5 ARMCX1 ARRB2 ASB9 ASPM ATP6V0A4 AUH BAALC
BBOX1 BCL11B BCL7A BDKRB1 BRD4 BTN3A3 BUB1B CA2 CALB1 CAMK1D CBX4 CCDC15 CCNA1 CCNB1 CCNB2 CCND1 CD151 CD177 CD36 CD74 CDC20 CDK1 CDK18 CDKN3 CDR2L
CEBPA CEL CEMIP CENPA CENPE CENPU CEP55 CHP2 CILP CKAP2 CLCA2 CLDN10 CLEC7A COL5A2 COQ8B CP CPA4 CRYBG1 CTSC CUEDC1 CXCL14 CYBRD1 CYP2B7P CYP2F1 CYP4B1
CYRIA DAB2 DCLK1 DEAF1 DEPDC1 DEPP1 DEPTOR DIRAS2 DKK1 DLGAP5 DNAJB6 DNAJC22 DNASE1L3 DRAP1 DSC3 DSG3 DUSP10 EDN2 EFNB2 EGFL6 ELAPOR1 ENDOD1 ENTPD3 EPHA4 EPHB6
EPHX1 EPN3 ERAP2 EVPL FABP4 FABP6 FAM171A1 FAM89B FAT2 FGF13 FHOD3 FRY FSCN1 FYB1 GABRP GADD45B GALNT6 GDPD3 GNAI2 GPD1L GPNMB GPX2 GRINA GSTA1 GSTA4
GUCY1A1 H1-10 H2AC8 H3C10 HCAR3 HDAC5 HHLA2 HJURP HLA-DPA1 HLA-DPB1 HMMR HOMER2 HPGD HSD11B2 HSPB8 ICAM1 ICAM4 IFI44L IFIT3 IL18R1 IL1R1 IL32 IMPA2 ISYNA1 JUP
KDR KIF11 KIF15 KIF18A KIF20A KIF2C KIF4A KLHL21 KLK11 KLRK1 KRT13 KRT14 KRT15 KRT16 KRT23 KRT31 KRT4 KRT5 KRT6C LAD1 LAMB1 LDOC1 LHFPL6 LOC100289775 LOC100510546
LRRC17 LY6D LY6E MAB21L4 MAD2L1 MARCKSL1 MCM5 MCM7 MELK MGAT4B MMP13 MMP2 MMP28 MPPED2 MTMR11 MTUS1 MUC1 MUC16 MUC5B MYCL MYLK NCAPG NDC80 NEK2 NFIC
NFKB1 NFKBIE NHERF2 NINJ1 NLGN4X NOTCH1 NR2F2 NRBP1 NRP1 NUAK2 NUDT11 NUSAP1 OIP5 OLFML2A OPTN OXTR PABPC4 PBK PCLAF PDE1A PDGFD PDLIM2 PHYHIP PKP1 PODXL
POMZP3 PORCN PPL PPP1R16B PPP1R1A PRC1 PRODH PRTN3 PSCA PSRC1 PTGFR PTOV1 PTPRG PTPRZ1 PXDN PYCARD RAB11FIP1 RAPGEFL1 RBMS3 RELB RFTN1 RIPK4 ROBO1 RRM2 RTP4
SAC3D1 SASH1 SCG3 SEMA3A SERPINA3 SERPINF1 SETBP1 SF3B4 SH3GLB2 SLC34A2 SLCO3A1 SLITRK5 SOBP SOX4 SPAG5 SPINK5 SPINT1 SPOCK1 SPOCK3 SPON2 SRD5A1 SRM SSBP3 ST6GALNAC2 STAP2
STARD5 STAT4 STEAP3 STEAP4 SULT2B1 SUPT6H SUSD4 SYNPO TENT5C TFF3 TGIF2 TGM2 THEMIS2 TLR2 TMSB15B TNFAIP2 TNFRSF14 TOP2A TP53 TP53I3 TPX2 TRIOBP TRPC6 TSPAN14 TSPAN8
TTK UBD UBE2C UCP2 UPK1B USP13 VILL VPS37B VTCN1 WDR45 WNT4 XIST ZBTB16 ZFHX3 ZMYND10 ZNF177 ZNF227 ZNF365 ZNF532 ZSCAN31 ZWINT ZYX

Set: interleukin-17_human_Bronchial epithelial cells_GDS3393_ligand:199
Study: GDS3393
